# CPC006 SNGM 6H-pp-110-22.2

Organism: Homo sapiens
Source: Enrichr library LINCS L1000 Chem Pert
Set type: genes differentially expressed after treatment with a drug or compound
Resource: https://clue.io/

Up-regulated or higher (76):
- CTSB (cathepsin B)
- TCF12 (transcription factor 12)
- CTTN (cortactin)
- CYP2E1 (cytochrome P450 family 2 subfamily E member 1)
- CRLF1 (cytokine receptor like factor 1)
- EPOR (erythropoietin receptor)
- SPAG7 (sperm associated antigen 7)
- CYP1A2 (cytochrome P450 family 1 subfamily A member 2)
- LGI1 (leucine rich glioma inactivated 1)
- FOXM1 (forkhead box M1)
- CYLD (CYLD lysine 63 deubiquitinase)
- PRMT8 (protein arginine methyltransferase 8)
- CMAS (cytidine monophosphate N-acetylneuraminic acid synthetase)
- ATG9A (autophagy related 9A)
- CREB3L1 (cAMP responsive element binding protein 3 like 1)
- ODAD2 (outer dynein arm docking complex subunit 2)
- NR3C1 (nuclear receptor subfamily 3 group C member 1)
- HIP1R (huntingtin interacting protein 1 related)
- KRT16 (keratin 16)
- ULK2 (unc-51 like autophagy activating kinase 2)
- NTRK2 (neurotrophic receptor tyrosine kinase 2)
- AMDHD2 (amidohydrolase domain containing 2)
- PROS1 (protein S)
- ESR1 (estrogen receptor 1)
- GABBR2 (gamma-aminobutyric acid type B receptor subunit 2)
- APRT (adenine phosphoribosyltransferase)
- IGF1R (insulin like growth factor 1 receptor)
- LPCAT4 (lysophosphatidylcholine acyltransferase 4)
- HUS1 (HUS1 checkpoint clamp component)
- MLEC (malectin)
- PRLR (prolactin receptor)
- KIF22 (kinesin family member 22)
- COX7A2 (cytochrome c oxidase subunit 7A2)
- PRPF4 (pre-mRNA splicing tri-snRNP complex factor PRPF4)
- ERG28 (ergosterol biosynthesis 28 homolog)
- NRXN2 (neurexin 2)
- HGF (hepatocyte growth factor)
- FAM234B (family with sequence similarity 234 member B)
- COX7B (cytochrome c oxidase subunit 7B)
- KIF3B (kinesin family member 3B)
- DEFB1 (defensin beta 1)
- LILRB3 (leukocyte immunoglobulin like receptor B3)
- GPER1 (G protein-coupled estrogen receptor 1)
- APEH (acylaminoacyl-peptide hydrolase)
- HAVCR1 (hepatitis A virus cellular receptor 1)
- ARID4B (AT-rich interaction domain 4B)
- ITGB5 (integrin subunit beta 5)
- PHC1 (polyhomeotic homolog 1)
- DERA (deoxyribose-phosphate aldolase)
- PRR14 (proline rich 14)
- APOBEC3A (apolipoprotein B mRNA editing enzyme catalytic subunit 3A)
- COPS8 (COP9 signalosome subunit 8)
- ADAMTS8 (ADAM metallopeptidase with thrombospondin type 1 motif 8)
- INPP5D (inositol polyphosphate-5-phosphatase D)
- CACNA1G (calcium voltage-gated channel subunit alpha1 G)
- ANAPC5 (anaphase promoting complex subunit 5)
- L1CAM (L1 cell adhesion molecule)
- DYRK1B (dual specificity tyrosine phosphorylation regulated kinase 1B)
- EXT1 (exostosin glycosyltransferase 1)
- IFNA2 (interferon alpha 2)
- AKAP13 (A-kinase anchoring protein 13)
- APOA1 (apolipoprotein A1)
- NEMP1 (nuclear envelope integral membrane protein 1)
- CCKBR (cholecystokinin B receptor)
- NPHP4 (nephrocystin 4)
- DSTNP2 (DSTN pseudogene 2)
- CBLL1 (Cbl proto-oncogene like 1)
- CHIC2 (cysteine rich hydrophobic domain 2)
- PDE4DIP (phosphodiesterase 4D interacting protein)
- PIGF (phosphatidylinositol glycan anchor biosynthesis class F)
- IL22RA1 (interleukin 22 receptor subunit alpha 1)
- TP53BP1 (tumor protein p53 binding protein 1)
- FFAR2 (free fatty acid receptor 2)
- MEAK7 (MTOR associated protein MEAK7)
- DTNA (dystrobrevin alpha)
- SYNRG (synergin gamma)

Down-regulated or lower (106):
- ABHD2 (abhydrolase domain containing 2, acylglycerol lipase)
- ADSL (adenylosuccinate lyase)
- AGFG2 (ArfGAP with FG repeats 2)
- AKAP10 (A-kinase anchoring protein 10)
- AKR1B1 (aldo-keto reductase family 1 member B)
- AMPH (amphiphysin)
- ANPEP (alanyl aminopeptidase, membrane)
- APBB2 (amyloid beta precursor protein binding family B member 2)
- APOO (apolipoprotein O)
- ARHGEF3 (Rho guanine nucleotide exchange factor 3)
- ASIC2 (acid sensing ion channel subunit 2)
- ATG4B (autophagy related 4B cysteine peptidase)
- ATP2C1 (ATPase secretory pathway Ca2+ transporting 1)
- ATP6V0A2 (ATPase H+ transporting V0 subunit a2)
- BSPRY (B-box and SPRY domain containing)
- BZW1 (basic leucine zipper and W2 domains 1)
- C5 (complement C5)
- CA5B (carbonic anhydrase 5B)
- CAPN10 (calpain 10)
- CBLB (Cbl proto-oncogene B)
- CCL5 (C-C motif chemokine ligand 5)
- CCPG1 (cell cycle progression 1)
- CCR9 (C-C motif chemokine receptor 9)
- CD163 (CD163 molecule)
- CDC40 (cell division cycle 40)
- CDK5R1 (cyclin dependent kinase 5 regulatory subunit 1)
- CEP131 (centrosomal protein 131)
- CHD8 (chromodomain helicase DNA binding protein 8)
- CHI3L1 (chitinase 3 like 1)
- CHMP6 (charged multivesicular body protein 6)
- COASY (Coenzyme A synthase)
- COBLL1 (cordon-bleu WH2 repeat protein like 1)
- CORIN (corin, serine peptidase)
- CREB1 (cAMP responsive element binding protein 1)
- CSRP2 (cysteine and glycine rich protein 2)
- CYLD (CYLD lysine 63 deubiquitinase)
- DEPDC5 (DEP domain containing 5, GATOR1 subcomplex subunit)
- DNAH9 (dynein axonemal heavy chain 9)
- DOC2B (double C2 domain beta)
- DPH2 (diphthamide biosynthesis 2)
- DPP6 (dipeptidyl peptidase like 6)
- DRC4 (dynein regulatory complex subunit 4)
- DSN1 (DSN1 component of MIS12 kinetochore complex)
- DTNB (dystrobrevin beta)
- EDA (ectodysplasin A)
- EED (embryonic ectoderm development)
- EHMT1 (euchromatic histone lysine methyltransferase 1)
- EIF2B3 (eukaryotic translation initiation factor 2B subunit gamma)
- EIF3M (eukaryotic translation initiation factor 3 subunit M)
- EIF4E2 (eukaryotic translation initiation factor 4E family member 2)
- EML3 (EMAP like 3)
- ERC2 (ELKS/RAB6-interacting/CAST family member 2)
- FAM13A (family with sequence similarity 13 member A)
- FAM149B1 (family with sequence similarity 149 member B1)
- FIRRM (FIGNL1 interacting regulator of recombination and mitosis)
- FKBP4 (FKBP prolyl isomerase 4)
- FNBP1 (formin binding protein 1)
- FOXA2 (forkhead box A2)
- GABRR2 (gamma-aminobutyric acid type A receptor subunit rho2)
- GART (phosphoribosylglycinamide formyltransferase, phosphoribosylglycinamide synthetase, phosphoribosylaminoimidazole synthetase)
- GBP1 (guanylate binding protein 1)
- GDI2 (GDP dissociation inhibitor 2)
- GFRA2 (GDNF family receptor alpha 2)
- GMCL1 (germ cell-less 1, spermatogenesis associated)
- GTSE1 (G2 and S-phase expressed 1)
- HGFAC (HGF activator)
- HLA-DMA (major histocompatibility complex, class II, DM alpha)
- HLF (HLF transcription factor, PAR bZIP family member)
- HMGCR (3-hydroxy-3-methylglutaryl-CoA reductase)
- HNRNPAB (heterogeneous nuclear ribonucleoprotein A/B)
- HSPH1 (heat shock protein family H (Hsp110) member 1)
- IGHM (immunoglobulin heavy constant mu)
- IPO13 (importin 13)
- KLHL21 (kelch like family member 21)
- LINC01565 (long independently transcribed non-coding RNA 1565)
- LSM5 (LSM5 homolog, U6 small nuclear RNA and mRNA degradation associated)
- MBOAT7 (membrane bound acylglycerophosphatidylinositol O-acyltransferase MBOAT7)
- MIF (macrophage migration inhibitory factor)
- MRPL19 (mitochondrial ribosomal protein L19)
- NALF2 (NALCN channel auxiliary factor 2)
- NCK2 (NCK adaptor protein 2)
- NIPSNAP2 (nipsnap homolog 2)
- NQO2 (N-ribosyldihydronicotinamide:quinone dehydrogenase 2)
- NREP (neuronal regeneration related protein)
- PANX1 (pannexin 1)
- PLXNA1 (plexin A1)
- PPP1R14B (protein phosphatase 1 regulatory inhibitor subunit 14B)
- RAI14 (retinoic acid induced 14)
- RPL18 (ribosomal protein L18)
- RPL31 (ribosomal protein L31)
- RUVBL1 (RuvB like AAA ATPase 1)
- SH3BP5 (SH3 domain binding protein 5)
- SIKE1 (suppressor of IKBKE 1)
- SINHCAF (SIN3-HDAC complex associated factor)
- SLC22A1 (solute carrier family 22 member 1)
- SLC30A10 (solute carrier family 30 member 10)
- SLC37A4 (solute carrier family 37 member 4)
- SLC38A7 (solute carrier family 38 member 7)
- SLC3A2 (solute carrier family 3 member 2)
- SNX13 (sorting nexin 13)
- SPN (sialophorin)
- SRC (SRC proto-oncogene, non-receptor tyrosine kinase)
- SSTR3 (somatostatin receptor 3)
- TCERG1 (transcription elongation regulator 1)
- TOP2A (DNA topoisomerase II alpha)
- ZNF586 (zinc finger protein 586)
